Organism: Homo sapiens
Source: Harmonizome dataset Tahoe Therapeutics Tahoe 100M Perturbation Atlas
Set type: drug perturbation
Association: gene-drug perturbation associations by differential expression of gene following drug perturbation
Measurement: gene expression by RNA-seq

Increased expression (100):
GAPDH, FTH1, BHLHE40, FNDC3B, SQSTM1, KCNMA1, DPYSL3, UBC, OGA, MXI1, GOLGA4, SOX9, STC1, FBN1, SBF2, ELL2, TNFRSF10B, RPS6, TNIP1, NAP1L1, P4HA1, NAMPT, FMNL2, SLC7A5, PABPC1,
ESYT2, TRA2A, SERPINE2, OPTN, CLU, GPC6, KMT2E, C1D, ATP13A3, SOD2, LUC7L3, ETS1, HIP1, NFE2L1, ZFP36L1, WDFY1, POLR2A, HSP90AB1, HELZ, EIF1, RTN4, HILPDA, RNF24, NFIX, MYADM,
KDM3A, MIMS1, PHLDA1, ADM, RICTOR, ZMIZ1, RPS2, BNIP3L, EGLN1, SLC22A23, CD99, RNMT, FHIP1A, PTMA, DDIT4, MBNL2, SSBP2, PML, SLC6A6, TSC22D2, ANKRD33B, LPCAT2, WTAP, PPP1R15A, GLS2,
MEF2A, RNF145, CCNL1, PSD3, ZNF292, BRD4, EPAS1, PDK3, RYBP, CYLD, CXXC5, AP3S1, NT5C2, RARA, MLLT10, UBA6, MORC3, UGCG, UBE2O, CD109, SFTPA2, YWHAQ, PCGF5, PER1, SPNS2

Decreased expression (100):
VIM, IGFBP3, SPARC, ADAMTS6, CDH13, KCNQ5, COL5A1, NAV1, SLC39A11, MAP1B, FN1, CACNA2D3, TMSB10, PODXL, ABI3BP, AHNAK, PLAT, SUCNR1, S100A10, POTEF, EGFR, SERPINE1, PRSS23, SAMD9, DIRAS3,
TPM4, EFNA5, ASPH, CCND1, RIGI, SLC38A1, DGKG, S100A6, PBX3, DCLK2, HSP90B1, MACF1, SEMA5A, CANX, FLT1, SORBS2, RPS6KA2, RSAD2, HLA-B, SIPA1L3, RNF213, RABGEF1, COL5A2, PLXNA2, CALR,
TRIO, HS3ST3A1, FRMD4A, ZC3HAV1, ITGA3, TFPI, P4HB, LRRC17, MAP4K4, COL8A1, IL7R, MX2, IFIT2, CUX1, ABL2, TPM1, CYTH3, HNRNPA2B1, AKAP12, DKK3, FSTL1, CD59, SPDL1, LAMC1, TAGLN2,
PTPN14, EXT1, TUBB4B, HIVEP3, MRPS6, FMN2, CDK6, KRT81, DKK1, KIAA1549L, CSTB, RASAL2, RPS6KC1, BMPR2, BRIP1, FEZ2, ISG15, MAPKAP1, OASL, ANKRD11, LRRFIP1, DOCK5, PDIA3, AGAP1, CD44

Gene set: Erythromycin_A-172
Erythromycin perturbation in A-172 cell line (Tahoe Therapeutics)
